Gene set: Cerebrospinal Fluid Proteome Of WT And HD R6/2 Mice PMID29166617
Species: Mus musculus
Database: Enrichr library HDSigDB Mouse 2021
Study: PMID:29166617
Set type: gene signatures collected for Huntington's disease research
Resource: https://www.hdinhd.org/

Genes (743):
A1bg, Abat, Abhd14b, Abracl, Acadm, Acat1, Ace, Aco2, Acot1, Acot4, Acot6, Acp1, Acta1, Acta2, Actb, Actbl2, Actc1, Actg1, Actg2, Actn1, Actn4, Actr2, Acyp1, Acyp2, Adamts3,
Add1, Add3, Adipoq, Aebp1, Afm, Agrn, Agt, Ahcy, Ahcyl2, Ahsa1, Ahsg, Aimp1, Ak1, Akr1a1, Alad, Alb, Aldh18a1, Aldh1a7, Aldh2, Aldh3a2, Aldh9a1, Aldoa, Aldob, Aldoc, Alyreffm7,
Ambp, Ank2, Anp32a, Anxa1, Anxa5, Anxa6, Apcs, Aplp1, Apmap, Apoa1, Apoa2, Apoa4, Apob, Apoc1, Apoc3, Apod, Apoe, Apoh, Apom, App, Aqp1, Aqp4, Arf1, Arf3, Arf4,
Arhgdia, Arhgdib, Arpc4, Asah1, Asrgl1, Atic, Atp1a3, Atp2b2, Atp6ap1, Atp6v1b2, Azgp1, B2m, B3gnt2, Banf1, Basp1, Bcan, Bin1, Blvrb, Btd, C1qa, C1qb, C1qbp, C1qc, C1qtnf3, C2,
C3, C4b, C8g, C9, Cab39, Cab39l, Cacna2d1, Cadm3, Cadm4, Cadps, Calb1, Calb2, Calca, Calml3, Calr, Cand1, Cap1, Capg, Capn1, Capza2, Capzb, Carhsp1, Cat, Cbln1, Cbln2,
Cbr1, Cct2, Cct3, Cct4, Cct5, Cct6a, Cct7, Cd44, Cd5l, Cdh13, Cdh2, Cdh5, Cdk5, Celsr2, Cfb, Cfd, Cfhr4, Cfi, Cfl1, Cfl2, Cfp, Chd4, Chga, Chgb, Chl1,
Chp1, Ckb, Ckm, Clec3b, Clic1, Clic4, Clstn1, Cltc, Clu, Cndp2, Cnp, Cnrip1, Cntn1, Cntn2, Coch, Col18a1, Col1a1, Col1a2, Col3a1, Col6a1, Col6a2, Copa, Coro1a, Coro2b, Cotl1,
Cp, Cpb2, Cpe, Cplx1, Cplx2, Cpn1, Cpn2, Cpq, Crkl, Crp, Crtac1, Cryab, Cryl1, Cryz, Cse1l, Csf1r, Csrp1, Cst3, Cstb, Ctnna1, Ctnna2, Ctsb, Ctsd, Ctsl, Ctss,
Ctsz, Cyb5r3, Cyrib, Dag1, Dbi, Dcn, Ddah1, Ddb1, Ddt, Ddx17, Ddx39a, Ddx39b, Ddx3x, Ddx3y, Ddx4, Ddx5, Dhx9, Dkk3, Dlg3, Dmtn, Dmxl2, Dpy30, Dpysl2, Dpysl3, Dync1i2,
Echs1, Ecm1, Ecrg4, Eef1a1, Eef1a2, Eef1g, Eef2, Efemp1, Efhd2, Eif3f, Eif4a1, Eif4a2, Eif5a, Eif5a2, Eloc, Eno1b, Eno2, Eno3, Enpp2, Erp29, Esd, Ewsr1, Ezr, F10, F12,
F13a1, F13b, F2, F5, Fabp3, Fabp5, Fam20c, Fam3c, Fasn, Fbln1, Fbln5, Fbxo2, Fen1, Fetub, Fga, Fgb, Fgf1, Fgg, Fh1, Fhl1, Fkbp1a, Flna, Fmod, Fn1, Fscn1,
Fstl1, Fus, Gabarapl2, Ganab, Gap43, Gapdhrt2, Gapdhs, Gc, Gda, Gdi1, Gdi2, Gfap, Ggh, Glo1, Glod4, Glrx3, Gltp, Glud1, Glul, Gm2a, Gmfb, Gnb1, Gnb2, Gng12, Gnpda2,
Got1, Gp1ba, Gpam, Gpc1, Gpld1, Gpx3, Grhpr, Gsn, Gstm2, Gstm4, Gstm7, Gsto1, Gstp1, Gstt1, H2ac12, H2ac15, H2ac20, H2ac21, H2aj, H2az1, H2az2, H3c13, Hagh, Hdgf, Hdgfl3,
Hdhd2, Hexb, Hint1, Hk1, Hmgb1, Hmgb2, Hnrnpa1, Hnrnpa2b1, Hnrnpa3, Hnrnpc, Hnrnpd, Hnrnpdl, Hnrnpf, Hnrnph1, Hnrnpk, Hnrnpl, Hnrnpu, Hp, Hpx, Hrg, Hsd17b10, Hsp90aa1, Hsp90ab1, Hsp90b1, Hspa4,
Hspa5, Hspa8, Hspb1, Hspd1, Hspe1-rs1, Hspg2, Hsph1, Idh1, Ifnar2, Igf2, Igfals, Igfbp2, Igfbp3, Igfbp4, Igfbp5, Igfbp6, Igfbp7, Ighm, Igsf8, Il1rap, Impa1, Ina, Ipo5, Ipo7, Irf2bpl,
Islr, Itih1, Itih2, Itih3, Itpr3, Jchain, Kif5a, Kif5c, Klk6, Klkb1, Kng2, Kpna3, Kpna4, Kpnb1, Kxd1, Lbp, Lcat, Lcp1, Ldha, Ldhb, Lgals1, Lgals3bp, Lgi1, Lin7a, Lin7c,
Lmna, Lrg1, Lrp1, Lrpprc, Lsamp, Lta4h, Lum, Manf, Map1b, Map1lc3a, Map2, Map4, Mapk1, Mapt, Marcks, Masp2, Mb, Mbl2, Mbp, Mdh1, Mdh2, Me1, Me2, Me3, Mecp2,
Mif, Mmp2, Mog, Mrpl12, Msn, Mtap, Mtpn, Mug5, Myh10, Myh9, Myl6, Myo5a, Myoc, Naca, Nampt, Nap1l1, Naxe, Ncam1, Ncam2, Ncan, Ndrg2, Nedd8, Nefl, Nefm, Negr1,
Nell2, Neo1, Nfasc, Nid1, Nme1, Nme2, Nono, Npc2, Npepps, Npm1, Nppc, Nptx1, Nptxr, Nrcam, Nrxn1, Nrxn3, Ntm, Nucb1, Nucleolin, Nudt21, Nutf2, Ogn, Omg, Orm1, Otub1,
P4hb, Pa2g4, Padi2, Pafah1b1, Pafah1b2, Pak1, Palm, Pam, Park7, Pbp2, Pcmt1, Pcolce, Pcsk1n, Pdap1, Pdcd6, Pdia3, Pdxk, Penk, Pf4, Pfas, Pfn2, Pgam1, Pgd, Pgk1, Pgls,
Pgm1, Phgdh, Phpt1, Phyhipl, Pip5k1c, Pklr, Plec, Plek, Plg, Plp1, Pltp, Plxdc2, Pmpca, Pon1, Ppia, Ppib, Ppig, Ppp1r1a, Ppp2r1a, Ppp3ca, Ppp5c, Ppt1, Prdx1, Prdx2, Prdx3,
Prdx4, Prdx5, Prdx6, Prg4, Prkcsh, Prnp, Pros1, Prss3l, Psap, Psat1, Psma1, Psma2, Psmd2, Psme1, Psme2, Ptgds, Ptges3, Ptma, Ptprd, Ptprf, Ptprg, Ptprz1, Pura, Pygb, Pygm,
Qdpr, Qsox1, Rab10, Rab11a, Rab11b, Rab13, Rab15, Rab1a, Rab25, Rab3a, Rab3c, Rab3d, Rab8a, Rab8b, Rala, Ran, Ranbp1, Rbmx, Rbmxl1, Rbp1, Rbp4, Rdx, Reln, Rhoa, Rhoc,
Rida, Rmdn3, Rnase4, Rnh1, Rnpep, Rph3a, Rpl10l, Rpl12, Rpl15, Rpl18, Rpl3, Rplp1rt, Rplp2-ps1, Rps12, Rps13, Rps15a, Rps16, Rps17, Rps19, Rps27a, Rps5, Rps7, Rpsa, S100a1, S100a13,
S100a4, S100a6, S100a9, S100b, Saa4, Scamp1, Scamp5, Scg2, Scg3, Scg5, Scrg1, Scrn1, Scrn3, Sdf4, Selenbp1, Selenom, Selenop, Sema7a, Septin11, Septin14, Septin7, Serbp1, Serpina10, Serpina6, Serpinc1,
Serpind1, Serpinf1, Serpinf2, Serping1, Serpini1, Set, Sez6, Sf3a1, Sf3b1, Sh3bgrl, Sh3bgrl3, Skp1, Slc25a4, Slc25a5, Slc3a2, Slc4a1, Snap25, Snap91, Snca, Sncb, Sncg, Snrpd1, Sod1, Sod2, Sod3,
Sorl1, Spacdr, Sparc, Sparcl1, Spock1, Spon1, Spp1, Sptan1, Sptbn1, Sptbn2, Srcin1, Sri, Srsf3, Sst, St13, Stard10, Stmn1, Stom, Stx1a, Stx1b, Stxbp1, Sumo2, Sumo3, Syn1, Syn2,
Syncrip, Syt1, Syt2, Tac1, Tagln2, Tagln3, Taldo1, Tbca, Tcp1, Tgfbi, Tgoln2, Thy1, Timm8b, Timp2, Tkt, Tln1, Tmod2, Tmsb10, Tmsb4x, Tnr, Tomm40, Tpi1, Tpm3, Tpm4, Tpp1,
Tppp, Tppp3, Tpt1, Tsc22d1, Tsc22d2, Tsc22d3, Tst, Ttr, Tubb2a, Tubb2b, Tubb4a, Tubb4b, Txndc17, Uba1, Uba52, Ubb, Ubc, Ube2l3, Ube2n, Ube2v2, Ubqln1, Ubqln2, Ubxn1, Uchl1, Ugp2,
Umps, Vamp1, Vamp2, Vamp3, Vcan, Vcl, Vcp, Vgf, Vim, Vtn, Wdr1, Ykt6, Ywhab, Ywhae, Ywhag, Ywhah, Ywhaq, Ywhaz
